Set: Gallic acid_AN3 CA
Species: Homo sapiens
Database: Harmonizome dataset Tahoe Therapeutics Tahoe 100M Perturbation Atlas
Description: Gallic acid perturbation in AN3 CA cell line (Tahoe Therapeutics)
Set type: drug perturbation
Association: gene-drug perturbation associations by differential expression of gene following drug perturbation
Measurement: gene expression by RNA-seq

Increased expression (100):
- PRKG1 (protein kinase cGMP-dependent 1)
- PDE4D (phosphodiesterase 4D)
- IMMP2L (inner mitochondrial membrane peptidase subunit 2)
- VEGFA (vascular endothelial growth factor A)
- TSHZ2 (teashirt zinc finger homeobox 2)
- CADM2 (cell adhesion molecule 2)
- GBE1 (1,4-alpha-glucan branching enzyme 1)
- PDE10A (phosphodiesterase 10A)
- BNIP3 (BCL2 interacting protein 3)
- FGFR1 (fibroblast growth factor receptor 1)
- MEST (mesoderm specific transcript)
- B3GALT1 (beta-1,3-galactosyltransferase 1)
- PRELID2 (PRELI domain containing 2)
- TEAD1 (TEA domain transcription factor 1)
- ACTG1 (actin gamma 1)
- SCD (stearoyl-CoA desaturase)
- PDK4 (pyruvate dehydrogenase kinase 4)
- PDE4B (phosphodiesterase 4B)
- HMGA2 (high mobility group AT-hook 2)
- ZBTB20 (zinc finger and BTB domain containing 20)
- RPL3 (ribosomal protein L3)
- MYOF (myoferlin)
- THSD4 (thrombospondin type 1 domain containing 4)
- PCM1 (pericentriolar material 1)
- MTUS1 (microtubule associated scaffold protein 1)
- EEF1A1 (eukaryotic translation elongation factor 1 alpha 1)
- TPK1 (thiamin pyrophosphokinase 1)
- AGAP1 (ArfGAP with GTPase domain, ankyrin repeat and PH domain 1)
- RERE (arginine-glutamic acid dipeptide repeats)
- KANK1 (KN motif and ankyrin repeat domains 1)
- TET1 (tet methylcytosine dioxygenase 1)
- HSPA8 (heat shock protein family A (Hsp70) member 8)
- FNDC3B (fibronectin type III domain containing 3B)
- DOCK1 (dedicator of cytokinesis 1)
- LINGO2 (leucine rich repeat and Ig domain containing 2)
- SOX4 (SRY-box transcription factor 4)
- ATG10 (autophagy related 10)
- ANO6 (anoctamin 6)
- HNRNPA1 (heterogeneous nuclear ribonucleoprotein A1)
- USP9X (ubiquitin specific peptidase 9 X-linked)
- NBEA (neurobeachin)
- CHD3 (chromodomain helicase DNA binding protein 3)
- FNIP1 (folliculin interacting protein 1)
- LPP (LIM domain containing preferred translocation partner in lipoma)
- ARID1B (AT-rich interaction domain 1B)
- PHF14 (PHD finger protein 14)
- SPRY2 (sprouty RTK signaling antagonist 2)
- ZMIZ1 (zinc finger MIZ-type containing 1)
- OPHN1 (oligophrenin 1)
- AOPEP (aminopeptidase O (putative))
- FAM13A (family with sequence similarity 13 member A)
- RAD51B (RAD51 paralog B)
- DYNC1H1 (dynein cytoplasmic 1 heavy chain 1)
- EIF4H (eukaryotic translation initiation factor 4H)
- EYA1 (EYA transcriptional coactivator and phosphatase 1)
- PRKN (parkin RBR E3 ubiquitin protein ligase)
- UTRN (utrophin)
- NFIB (nuclear factor I B)
- FBXL7 (F-box and leucine rich repeat protein 7)
- TRIM9 (tripartite motif containing 9)
- DENND1A (DENN domain containing 1A)
- WWOX (WW domain containing oxidoreductase)
- NPM1 (nucleophosmin 1)
- SFPQ (splicing factor proline and glutamine rich)
- ARB2A (ARB2 cotranscriptional regulator A)
- CDK19 (cyclin dependent kinase 19)
- TBC1D5 (TBC1 domain family member 5)
- FRMD6 (FERM domain containing 6)
- ENO1 (enolase 1)
- BCKDHB (branched chain keto acid dehydrogenase E1 subunit beta)
- EIF4B (eukaryotic translation initiation factor 4B)
- RPL4 (ribosomal protein L4)
- P4HA1 (prolyl 4-hydroxylase subunit alpha 1)
- OGA (O-GlcNAcase)
- MYCBP2 (MYC binding protein 2)
- COL5A2 (collagen type V alpha 2 chain)
- ARHGAP21 (Rho GTPase activating protein 21)
- YEATS2 (YEATS domain containing 2)
- FLNB (filamin B)
- NSD1 (nuclear receptor binding SET domain protein 1)
- FOXN3 (forkhead box N3)
- PLS3 (plastin 3)
- PDGFC (platelet derived growth factor C)
- SAMD4A (sterile alpha motif domain containing 4A)
- IGF2 (insulin like growth factor 2)
- NLN (neurolysin)
- GALNT18 (polypeptide N-acetylgalactosaminyltransferase 18)
- ITGAV (integrin subunit alpha V)
- ABL1 (ABL proto-oncogene 1, non-receptor tyrosine kinase)
- POTEF (POTE ankyrin domain family member F)
- POLR2B (RNA polymerase II subunit B)
- BLTP1 (bridge-like lipid transfer protein family member 1)
- NEMP1 (nuclear envelope integral membrane protein 1)
- ATP11A (ATPase phospholipid transporting 11A)
- MMP16 (matrix metallopeptidase 16)
- OSBPL10 (oxysterol binding protein like 10)
- SLC2A3 (solute carrier family 2 member 3)
- TET2 (tet methylcytosine dioxygenase 2)
- TMSB4X (thymosin beta 4 X-linked)
- TRIO (trio Rho guanine nucleotide exchange factor)

Decreased expression (100):
- GAPDH (glyceraldehyde-3-phosphate dehydrogenase)
- PTMA (prothymosin alpha)
- VIM (vimentin)
- HSP90B1 (heat shock protein 90 beta family member 1)
- MT2A (metallothionein 2A)
- RPS6 (ribosomal protein S6)
- HNRNPA2B1 (heterogeneous nuclear ribonucleoprotein A2/B1)
- HSP90AB1 (heat shock protein 90 alpha family class B member 1)
- UBC (ubiquitin C)
- RPS8 (ribosomal protein S8)
- IER3 (immediate early response 3)
- TMSB10 (thymosin beta 10)
- RPS27A (ribosomal protein S27a)
- HSPA5 (heat shock protein family A (Hsp70) member 5)
- RPLP1 (ribosomal protein lateral stalk subunit P1)
- PDIA3 (protein disulfide isomerase family A member 3)
- NUCKS1 (nuclear casein kinase and cyclin dependent kinase substrate 1)
- TPT1 (tumor protein, translationally-controlled 1)
- RPS23 (ribosomal protein S23)
- RPS24 (ribosomal protein S24)
- RPL23 (ribosomal protein L23)
- RPL34 (ribosomal protein L34)
- CANX (calnexin)
- CALR (calreticulin)
- RPLP2 (ribosomal protein lateral stalk subunit P2)
- B2M (beta-2-microglobulin)
- HMGB2 (high mobility group box 2)
- HSPA9 (heat shock protein family A (Hsp70) member 9)
- RAD21 (RAD21 cohesin complex component)
- HMGA1 (high mobility group AT-hook 1)
- HSP90AA1 (heat shock protein 90 alpha family class A member 1)
- HMGB1 (high mobility group box 1)
- GOLGA4 (golgin A4)
- ARL6IP1 (ARL6 interacting reticulophagy regulator 1)
- RPL31 (ribosomal protein L31)
- NAP1L1 (nucleosome assembly protein 1 like 1)
- RPL35A (ribosomal protein L35a)
- TAX1BP1 (Tax1 binding protein 1)
- RPL12 (ribosomal protein L12)
- TAF1D (TATA-box binding protein associated factor, RNA polymerase I subunit D)
- PEG10 (paternally expressed 10)
- RPL37A (ribosomal protein L37a)
- RPL8 (ribosomal protein L8)
- PTK2 (protein tyrosine kinase 2)
- KTN1 (kinectin 1)
- RPS13 (ribosomal protein S13)
- PDIA6 (protein disulfide isomerase family A member 6)
- RPL26 (ribosomal protein L26)
- MATR3 (matrin 3)
- NT5C2 (5'-nucleotidase, cytosolic II)
- CTNNA1 (catenin alpha 1)
- ZFP36L1 (ZFP36 like 1 zinc finger CCCH-type)
- PUM2 (pumilio RNA binding family member 2)
- RPS19 (ribosomal protein S19)
- DYRK1A (dual specificity tyrosine phosphorylation regulated kinase 1A)
- DEK (DEK proto-oncogene)
- FTL (ferritin light chain)
- PDIA4 (protein disulfide isomerase family A member 4)
- RPL28 (ribosomal protein L28)
- DLG1 (discs large MAGUK scaffold protein 1)
- SMC4 (structural maintenance of chromosomes 4)
- RPL36 (ribosomal protein L36)
- RPS14 (ribosomal protein S14)
- RPL17-C18orf32 (RPL17-C18orf32 readthrough)
- EIF1 (eukaryotic translation initiation factor 1)
- RPS10 (ribosomal protein S10)
- MKLN1 (muskelin 1)
- CCNI (cyclin I)
- YBX1 (Y-box binding protein 1)
- PTP4A2 (protein tyrosine phosphatase 4A2)
- HDLBP (high density lipoprotein binding protein)
- RBM25 (RNA binding motif protein 25)
- ENAH (ENAH actin regulator)
- RPL32 (ribosomal protein L32)
- RPL11 (ribosomal protein L11)
- RPL9 (ribosomal protein L9)
- NPR2 (natriuretic peptide receptor 2)
- RPS3 (ribosomal protein S3)
- H3-3B (H3.3 histone B)
- FUBP1 (far upstream element binding protein 1)
- RPS25 (ribosomal protein S25)
- NFATC3 (nuclear factor of activated T cells 3)
- AP2B1 (adaptor related protein complex 2 subunit beta 1)
- ANKHD1 (ankyrin repeat and KH domain containing 1)
- HLA-B (major histocompatibility complex, class I, B)
- SF3B2 (splicing factor 3b subunit 2)
- OSBPL8 (oxysterol binding protein like 8)
- FUS (FUS DNA/RNA binding protein)
- RHEB (Ras homolog, mTORC1 binding)
- RPS11 (ribosomal protein S11)
- RPL38 (ribosomal protein L38)
- UQCRB (ubiquinol-cytochrome c reductase binding protein)
- SEPTIN7 (septin 7)
- TUBA1B (tubulin alpha 1b)
- RPL19 (ribosomal protein L19)
- KMT2E (lysine methyltransferase 2E (inactive))
- HMGCS1 (3-hydroxy-3-methylglutaryl-CoA synthase 1)
- TPM4 (tropomyosin 4)
- ZFAND3 (zinc finger AN1-type containing 3)
- TPX2 (TPX2 microtubule nucleation factor)
